Organism: Homo sapiens
Source: Enrichr library RNAseq Automatic GEO Signatures Human
Set type: genes differentially expressed between conditions of a GEO RNA-seq study

Up-regulated or higher (250):
ABC13-47488600E17.1, AC009950.1, AC023283.1, ACSL5, ADAMTS1, ADAR, AJAP1, AK5, AKAP12, ANGPTL4, ANKFY1, ANPEP, APOBEC3G, APOL3, ARHGAP22, ARHGAP27, ARHGEF2, BATF2, BCAR3, BST2, C1R, CASP4, CCL5, CCND3, CD274,
CD40, CD44, CD68, CD82, CDC42EP2, CDCP1, CFB, CH17-264B6.3, CMPK2, CMTM3, CMTR1, CNP, CSF1, CSF2, CXCL2, CXCL8, DDO, DDX60, DENND5A, DHX58, DNMBP, DTX3L, DUSP1, DUSP5, DUSP6,
EDN1, EGR1, EHD1, EHD4, EMP1, EPHA2, EPHB2, EPSTI1, ERRFI1, ETV4, ETV5, ETV7, EVA1A, F3, FAM167A, FOSB, FOSL1, G0S2, GBP1, GBP3, GBP5, GTPBP1, HELZ2, HERC5, HERC6,
HLA-B, HLA-E, HLA-F, HMGA1, HSH2D, HSPA1B, ICAM1, IER2, IER3, IFI16, IFI27, IFI35, IFI44, IFI44L, IFI6, IFIH1, IFIT1, IFIT2, IFIT3, IFIT5, IFITM1, IFITM3, IKBKE, IL15RA, IL22RA1,
IL4I1, IL4R, IL7R, IRAK2, IRF1, IRF7, IRF9, ISG15, ISG20, ITGA5, ITPRIP, JADE2, JUN, JUNB, KRT16P6, LAMB1, LAMB3, LAP3, LGALS9, LIF, LPXN, LY6E, MAFF, MALL, MAP2K3,
MARCHF4, MDGA1, MFSD2A, MICAL2, MICB, MLKL, MMP14, MOB3A, MOB3C, MOV10, MST1R, MT1X, MX1, MX2, MYC, MYD88, MYEOV, N4BP1, NCF2, NIBAN2, NLRC5, NLRP1, NLRP3, NR1D1, NT5E,
OAF, OAS1, OAS2, OAS3, OASL, OGFR, PARP10, PARP12, PARP14, PARP9, PCDHGC3, PDCD1LG2, PHC2, PHLDA1, PLAT, PLAU, PLAUR, PLEKHA4, PLSCR1, PLXNA2, PML, PNPT1, PODXL, PRKD2, PSMB9,
PTGIR, PTGS1, RAC2, RASA3, RFTN1, RIGI, RNF213, RRBP1, RSAD2, RTP4, SAMHD1, SAT1, SEMA4B, SERPINE1, SERPING1, SGK1, SH3BP5L, SHFL, SIPA1L3, SIRPB1, SLC15A3, SLC43A3, SLC8B1, SLCO4A1, SMAGP,
SMOX, SMTN, SOCS3, SP100, SP110, SP140L, SPATS2L, SPRED3, SPRY4, ST3GAL1, STAT2, STK10, STMN3, STX1A, TAP1, TAP2, TDRD7, TGM2, TMED7-TICAM2, TMEM106A, TMEM132A, TMEM140, TMEM158, TMEM63A, TNC,
TNFAIP3, TNFRSF11A, TNFSF10, TRAF1, TRANK1, TREX1, TRIM14, TRIM21, TRIM22, TRIM25, TRIM5, TRIM56, TRIM69, UBA7, UBE2L6, UNC93B1, USP18, VEGFC, VGF, XAF1, ZBP1, ZC3H12A, ZC3HAV1, ZNFX1, ZSWIM4

Down-regulated or lower (250):
DDR2, GTF2IP4, SHTN1, RP11-437B10.1, BMF, SMIM11, ANXA13, RIPOR3, TMEM141, LDHA, PGRMC2, AIG1, PHYH, MIR1915HG, TM2D2, GMNC, TSPAN12, AKR1C2, SLC28A1, GTF3C6, VTCN1, ARHGAP28, HMGN2, STAT4, ESPN,
ANXA9, GBE1, IL1R2, PPP2R5A, CAMK2N1, TSPAN13, TTC39A, ALDH1A1, FGG, RPL5, SLITRK6, CHST13, KLHDC7A, F8, TPD52L1, TMEM14B, NMB, LAD1, CISD2, PPP1R3C, LUM, LACTB2, SEMA5B, CYP1B1, FKBP3,
ITGB6, CNN2, SHISA9, DNAI4, FABP7, MPC2, NR5A2, MARCKS, BIVM, H2AC6, PALLD, GUCY1B1, RASAL1, LXN, PSMD10, TMEM14C, RDH5, ACO1, DSTN, AC011043.1, CCNG2, WNT10B, PTH2R, SMTNL2, RARRES2,
HGD, BCAM, CCN5, ZBED10P, PRKN, FOXQ1, SORBS2, PLPPR5, EIF3CL, H4C8, HEXIM1, ALDOC, SFRP4, SLC12A8, ME1, UGT2B7, TNFRSF19, HPGD, AQP3, SLC51B, CXXC5, SETD2, COMMD6, TLCD4, SSC4D,
AP1M2, CNTN6, ZCRB1, SLC3A1, PROS1, MAF, PARD6B, PPME1, AMACR, MYH13, KIF12, ATP1B1, CREB3L3, COMMD8, TPST2, TMEM139, FGA, RAP1GAP, RNF212, CEP70, GOLGA8CP, LMO1, SLC23A1, TLCD2, SELENBP1,
GET1, CASTOR3P, TCAIM, ANXA4, RP11-572P18.1, SLC6A3, EI24, KRT222, LRRC49, GTF2H2B, FXYD2, ARHGEF6, H3-3A, PADI2, PDE1A, PDZK1, RAB40B, KCP, FGFR2, VAT1, GPR85, CACNA1H, ZBED3, RNF128, SUSD4,
DMGDH, GSTA2, TBL1X, OMA1, CFHR1, LITAF, IMPA2, CFAP36, RETREG1, IFTAP, CRISPLD2, UPK3B, ERICH2, GLP2R, QTMAN, FGB, H2AZ2, IRX3, ABHD10, ALDH3B1, SH3BGRL2, NDUFB5, FAM156B, MASP1, GSTA1,
CCR6, KCNJ16, CCDC183, CD24, SDC2, RP11-309L24.4, CCNB2, BCL2, IDH2, MAP7D2, CDH6, CFAP221, COX20, SSC5D, FILIP1L, DIRAS2, HOGA1, IDH1, GRIN2B, CXADR, KRABD3, CDH16, TP53INP2, MTMR10, FLG,
CBX5, VAV3, SPX, SYTL2, SLC25A1, TGFB2, IGFBP3, FOLR1, UNC5CL, TMEM37, KMO, RHOB, SSX1, SMIM10L2A, PLA2G12A, RCAN2, UGT2A3, SGK2, AC007325.2, GPNMB, NR1H4, LYRM1, SLC29A4, AGT, MCTS1,
SLC6A13, GUCA1C, UQCRB, CAV2, KIF20A, CBR4, LRRC41, KLHDC2, MAOB, EDN2, SPINK13, SLC4A4, SAP30, ELAPOR1, CHST9, ITM2B, RAB11FIP1, VIL1, ELF3, FBXO25, AKR1C3, OPN3, ATP23, RAB3IP, RNF144B

Set: A498 Line Sisetd2 Si-Nc GSE133521 1
Study: GSE133521
